Gene list: TNFSF13B
Species: Homo sapiens
Database: Enrichr library LINCS L1000 CRISPR KO Consensus Sigs
Set type: genes differentially expressed after knockdown, knockout, mutation or overexpression of the named gene
Resource: https://maayanlab.cloud/sigcom-lincs/#/Download

Up-regulated or higher (243):
ABAT, ABHD3, ABI1, AHCY, AKIRIN1, ALOX5, AP1S1, APOD, AREG, ARHGEF6, ATF3, ATP5MG, ATP6V1C1, ATP6V1F, AZIN1, BAALC, BAD, BANF1, BID, BIK, BUD31, C3, C4BPA, CAPN1, CASP8,
CCL20, CCN1, CCNB1IP1, CD55, CD9, CDC42, CEBPB, CEBPD, CEMIP, CHI3L1, CHIC2, CHORDC1, CHP1, CHPT1, CLDN3, CLDN4, CLDN7, CLEC11A, CNIH1, COMT, CSPP1, CTBS, CTH, CTNND1, CTSD,
CYP4B1, DEFB1, DHRS2, DNAJA3, DNAJC6, DNTT, E2F2, EFNA1, EGR1, EIF3F, EIF5, ELF3, EMP1, EMP2, EPCAM, EPS8, ERGIC2, ERVMER34-1, ETNK1, EXOSC4, FAM171A1, FDX1, FGF13, FLRT3, FMO5,
FOLR1, FOXD1, FOXG1, FRMD4A, FTH1, FUCA1, GADD45A, GADD45B, GAPDH, GEM, GGH, GLOD4, GNAS, GNG7, GPNMB, GPRC5A, GULP1, HEXB, HIRA, HMGA1, HOMER1, HOXC6, HRK, HSPA1A, HSPE1,
HSPH1, HTRA1, ID3, INHBA, ISG15, ITCH, KCNS3, KLHL24, KLK5, KRAS, KRT7, LCN2, LDHA, LEF1, LEPROT, LIG4, LRRFIP1, LYN, LYRM4, MAGEA10, MAGEA12, MAGOH, MAIP1, MAP1LC3B, MAP9,
MICB, MLF1, MMADHC, MMP11, MOB4, MRPL49, MRPS35, MSLN, MT1E, MT1F, MT1G, MT1H, MT1HL1, MT1M, MT1X, MT2A, MUC1, MYL12B, NAMPT, NDUFB5, NMU, NPC2, NRIP3, NT5E, NUP58,
OSBPL9, OSER1, OXTR, PCDH9, PDGFC, PDP1, PEG10, PEG3, PENK, PHYH, PICALM, PIP5K1A, PLA2G10, PLBD1, PLEKHB2, POU2AF1, PRKCZ, PRSS8, PSMA6, PSMG2, PTGES, PTK2B, PTP4A1, RAD23B, RAG1,
RAMP1, RBP1, RETREG1, RGS10, RGS4, RIPOR2, RLF, RNF103, RPS4Y1, RUBCNL, RUNX1, S100A10, S100A14, S100A8, S100A9, SCN3A, SCNN1A, SCP2, SECTM1, SERPINA1, SERPINA5, SERPINF1, SFTPA2, SFTPB, SFTPD,
SINHCAF, SLBP, SLC25A14, SLC34A2, SLC38A1, SLC38A2, SLPI, SMURF2, SNAP29, SPINT1, SPTSSA, STC2, STEAP1, SYNGR3, TACSTD2, TAGLN3, TCL1A, TEX10, TFPI2, THBS2, TIMP1, TMED5, TMEM59, TNFRSF12A, TPST1,
TRAF4, TRMT112, TSC22D1, TSPYL5, UGCG, UXS1, VAPA, VDR, VTCN1, WASF1, WT1, WTAP, YBX1, YBX3, ZBTB10, ZNF281, ZNF410, ZNHIT1

Down-regulated or lower (247):
ABLIM1, ACAT2, ACKR3, ACTC1, ACTG2, ADARB1, ADGRL2, AHNAK2, AKR1B10, AKR1C3, ANP32E, APOBEC3A, APOLD1, ARAP3, ASPH, ATP1A2, AUTS2, CA9, CARMIL1, CASP2, CAVIN1, CBX1, CBX7, CCL4, CCNB1,
CD209, CD36, CD40, CD93, CDC42BPB, CDC42EP4, CDH5, CDK5RAP3, CEACAM1, CEACAM5, CELSR1, CENPE, CFD, CLU, COL1A2, COL4A2, COL4A6, COL5A2, COLEC12, COXFA4L2, CPA3, CPE, CPS1, CRYBG3, CSE1L,
CSF2RB, CTSW, CXCL1, CXCL11, CXCL14, CXCL5, CXCL6, CXCL9, CYP26B1, DAB2, DACH1, DCHS1, DDX60, DHRS11, DMD, DMPK, EDNRB, EGLN3, ENO2, ENPEP, EPB41L3, FBN1, FBN2, FGFBP1, FLNA,
FLT1, FNBP1, FOXF1, FSTL1, FTO, FXYD6, GABRE, GATM, GIMAP4, GIPC2, GJA1, GOLGA8H, GPC3, GPX2, GRK5, GSTA1, GSTA4, GSTP1, GYS1, HACL2, HDAC6, HERC1, HIP1, HMGB1, HPGD,
HSD17B4, HSDL2, HYOU1, ICMT, ID4, IDE, IDO1, IGFBP4, IL36G, INSM1, ITPKB, ITSN1, KCNJ2, KCNK3, KIF11, KIF1B, KIF20A, KRT13, KRT17, KRT2, L1TD1, LANCL1, LAS1L, LASP1, LGR4,
LIG1, LPCAT1, LRRC32, LUC7L3, LXN, MAF, MAP7, MARCKS, MATN2, MCAM, MDFIC, MECOM, MFAP2, MLEC, MMP12, MSN, MTUS1, MXI1, NACC2, NANOG, NES, NQO2, NR2F1, NRCAM, NTS,
OLFM1, P3H2, P4HB, PBX1, PCOLCE2, PDE4B, PDGFD, PDZK1IP1, PGAM1, PHKA2, PIP, PIP4K2A, PIP4K2B, PIR, PLA2G2A, PLAT, PLEK, PLN, PLPP3, PLXNC1, PMEL, PNISR, PODXL, POLA1, POSTN,
PPP1R3C, PRDX2, PRKDC, PRUNE2, PSIP1, PSMD10, PTH2R, PTK2, PTPRZ1, QKI, RALB, RAMP3, RASIP1, RBM6, RBPMS, REG1A, REG3A, RGS5, RPL10, RPS6KC1, RSAD1, RTN2, RUNX3, RUSC1, SAMSN1,
SCD, SEL1L3, SERPINB3, SERPINB4, SERPINB5, SERPINB6, SERPINB9, SERPINE2, SFRP1, SIRPA, SLAMF1, SLAMF7, SLC10A2, SLC17A3, SLC38A10, SLC39A6, SLC47A1, SLC6A8, SMC1A, SNCA, SORBS1, SOX9, SPART, SPINT2, SRC,
SRGN, STON1, SYNM, SYNPO, TBX3, TCN1, TFF1, TFF3, TIE1, TIMM22, TKTL1, TMEM14A, TMEM164, TPI1, TPM2, TRAF1, UNC13B, VWF, WWC3, ZDHHC6, ZNF318, ZNF532
